Gene set: CPC014 VCAP 24H-hy-50767-10.0
Species: Homo sapiens
Database: Enrichr library LINCS L1000 Chem Pert
Set type: genes differentially expressed after treatment with a drug or compound
Resource: https://clue.io/

Up-regulated or higher (28):
CMPK1, NOX4, ITGB5, CTSZ, NFIB, KDM3A, ADAMTS8, NRG1, AMOT, KARS1, PTPRC, ING1, ARHGAP22, IFNGR1, YIPF1, ARHGAP19, RASA1, CALU, RTN3, TAF1D, HSPA1L, ATP2B1, ELAVL1, IL27RA, CASP1,
CCDC22, SYTL2, CYP2R1

Down-regulated or lower (125):
ANKHD1 YJU2 FERMT2 CDKL5 AMD1 ADCY1 H2BC5 ASB1 CES3 FUBP1 MYL9 FRAT1 BOP1 CDC23 AMH HROB H2AC8 SACK1E CENPA CD84 FGF18 CDC25A P4HA2 ELMO1 CLDN9
DEGS1 RPA1 BAD FOLH1 ANKRD36BP2 DCP1A C8A SLC25A16 GABRG2 CD6 GTF2A1 BABAM2 COL5A1 ARMC8 CD163 GPR25 CCL19 ACOT13 CALR COL4A6 APAF1 ARHGEF40 GK CDC16 DCAKD
CASP3 LAGE3 COPE GRK3 CEP104 REEP4 ARPC2 ATP8B4 CYP2D6 LSR ARHGAP28 ODR4 FCAR NPEPL1 ATP2B1 COA1 OXCT1 HNRNPC UBE3B CCND2 AP4S1 DUSP3 CIAO3 CNOT4 FUT2
PSME2 ARHGDIB KIFBP CCDC40 CNIH1 STAT5B CNTLN JMJD6 CCDC33 BTN3A1 DDOST DCPS EED RECK APEH ABCC6 ANKRD2 EPM2A ZC2HC1C ESRRA CADM4 ACTR5 ARL1 AQP1 APPBP2
CHIC2 CD86 LYRM1 BMP5 HGF BCL6 GUCA2B GUCY1A2 DOK4 GP2 CD47 GNB3 ANKRD13C-DT ARHGEF10 TGFBR2 ATP5MJ GPATCH3 DAXX ANKRD27 EGFR GFI1B ACTB IL1B BCAR3 TIMM17B
